Set: A549 AT9283 1ΜM 24H
Species: Homo sapiens
Database: Enrichr library Sciplex Drug Perturbation Signatures 2025
Set type: genes differentially expressed after treatment with a drug or compound
Resource: https://jaspar.elixir.no/

Up-regulated or higher (499):
RBM39, BDP1, SH3PXD2A, LRPPRC, BLOC1S2, MDM2, KAT6B, NDUFS4, USP8, DCBLD2, GNPDA1, TAOK1, RERE, TOB1, NPEPPS, TAF3, LONP2, ACBD6, PIP5K1A, RPL7A, FTL, TBCE, ALPK2, VPS13B, AGR2,
WIPF2, LAMB1, ATP6V0D1, YME1L1, ANKIB1, NFAT5, WNK1, ABCC2, LARP4, POLR1A, MIPOL1, CNTN1, RAB1A, ZFP36L1, FRMD5, AFF4, ARL4C, EPDR1, PRDX4, CUEDC1, ITPKC, VEZF1, RPL18A, RPL15, DGKG,
MPG, RRAS2, EIF4G2, BRI3BP, TIGAR, RPL11, PTGR1, OCIAD1, RBM15, ABHD18, MED15, RPS19, XPO6, BSG, RAPGEF1, RHOBTB1, MED13L, MTIF2, AP2A1, EDA2R, MLKL, SLC7A5, SMARCA4, ASCC3, ADAM10,
XBP1, PATJ, CEBPZOS, ATP5MC2, TPCN1, GPR135, LPP, NCOR1, DDX17, NDC1, THADA, GCNT3, RPS23, TRAM1, IL1R1, IRF2BPL, TRIM66, RPL19, NRCAM, SSR4, DNAJC5, TRPM7, YWHAE, ACVR1B, KRT8,
TUBB, PPP4R3A, NAV3, INO80, SELENON, TM4SF18, DLG1, EPB41L1, CPLX2, HNRNPU, IKBIP, UBL4A, CLPX, VWA8, SKIC3, PROCR, RPL13A, LY6E, DLGAP3, FTH1, TM7SF3, DAND5, ACER2, LOC112694756, SLC38A10,
SDC1, RPL37, ANXA2, IMMP2L, GPX2, PTPRG, NCOA3, RABL6, RPS8, VKORC1L1, PARD3, LEPROT, ATP1B3, GDE1, TOMM40, RPL37A, CXXC1, RPS18, CEMIP, NSD1, GPC6, RPS7, PSMD1, POLR2L, NBEAL1,
CST3, EXOC4, RPL23, ABTB3, FAM107B, ITCH, ASXL1, VPS72, PLK2, S100A10, AKR1C2, RHPN2, PSMC4, CAMK2D, KDELR1, TMX1, RPS3, RPLP1, SQSTM1, FAM13A, P3H2, JARID2, DNPEP, AKAP10, ETFA,
CYFIP2, NIBAN2, PTPRJ, RSF1, EEF1D, RPL38, DSPP, RPS17, AKR1B10, ZMYND8, B3GNT3, NACC2, FBXO22, ABCD3, SRFBP1, GPHN, VTI1A, OSBPL1A, RPL28, SYT1, DNM3, PUM3, UBASH3B, EMC10, PLEKHB2,
NQO1, ACSL3, CLTC, SMAD6, STEAP2, MGST1, FGL1, IFT54, ABCA12, SLC9A1, LRP10, CDK6, HNRNPA0, SLC4A2, INPP4B, BCL2L1, TFRC, PAFAH1B1, DDX56, ALCAM, CPEB2, PLXNA2, BAZ1A, RSL1D1, TAF1D,
NDUFS1, VDAC1, SFTPA2, NEDD4L, ATP2A2, RPL18, CD151, BMPR1B, AK1, SARS2, RPS16, KIAA0319, GALNT11, TANC1, GSTP1, PRAG1, ARHGAP32, RAB10, UQCRC2, BRWD3, DENND1A, PPIB, TNFRSF10B, RPS11, XPC,
RACK1, CD81, MON2, CKAP4, ILF3, SRPK2, PDZD8, COL4A6, RPL12, GULP1, NEMF, OST4, PRDX1, COX7A2, RPS5, RFX3, TRIML2, SCARB1, CFDP1, ABCC1, ATE1, PDCD11, RPS15, ITFG1, SKP1,
CAMSAP2, DDB2, EPB41, PRR14L, EEF2, KARS1, CLU, ENO1, ATP1A4, CACNA2D1, SIRT2, EPHX1, CEMIP2, PRNP, CALR, TMEM106B, CCT7, CLDN2, NARS1, HNF4G, ATG7, ATXN7L1, SDF2, CLIP1, RPL31,
GALNT1, EIF4G3, PLD5, CPLANE1, PLPP1, WWTR1, MARK3, TKT, CST1, PACSIN2, CEACAM1, SOX9, RPS2, PABPC1, ACTR2, LAMP1, HSPA9, MRPL13, NTRK3, HDLBP, BAZ2B, RNFT2, AP1S3, RBFOX2, EXOC6B,
TMEM44, MB21D2, CANX, CD63, PRKX, BAX, FNDC3B, LRRC23, HSDL2, SIPA1L3, CHORDC1, ABTB2, PKP4, TUBA1B, TMEM167A, NAA25, EMP3, MAP3K1, IBTK, RPLP2, CPNE1, GYS1, PTPRM, SOX12, ASAP1,
CEACAM6, PKN2, TPI1, ATXN1, BMPR2, FGFR1, PSME4, FRK, KAT6A, CBR1, WDR44, SLC12A2, TMEM168, PKM, SLPI, PYGL, SYNRG, BICC1, CYP4F3, S100A6, CRADD, CERT1, RPN2, LHFPL2, EIF4G1,
HS2ST1, GALNT15, MYO9B, TAPBP, CYB5B, CASK, VPS53, FBN2, STAT3, SLC6A6, MLLT10, TMTC3, UTP20, CAMKMT, ALG3, CDPF1, MAP2K4, PA2G4, PCDHB16, TTC27, ARPC3, RFX7, ITGB5, HECTD4, MAGI3,
PON2, ALDH3A1, TMEM120B, ROBO1, CHKA, RPL8, DCAF5, ZNF609, DYNC1H1, SLC35F3, NAA50, WDR43, CUTA, ANXA4, TOP2B, GALNT2, MACF1, ZNF780B, MTDH, C2CD3, EMC3, SZRD1, MAP3K8, KMT2C, CLIC1,
FADS2, ABHD12, ZC3HAV1, GOT2, MKNK2, SEC31A, CPA6, NFATC3, ENAH, ASTN2, POM121C, TCF7L2, EIF4B, TRNP1, TNKS2, IER3, TNFRSF10A, DENND5B, DARS1, RPLP0, MGAT5, SPIRE1, TMEM135, TASOR2, OGDH,
USP34, ADNP, RNASE1, KPNA4, GALNT5, RAB7A, IGF2R, TMEM51, PPP6R2, PPP1R10, ARL6IP5, MYEOV, GON4L, MAP3K13, ST8SIA4, JMJD1C, SLC39A11, RPL4, GDNF, RPL35A, EIF4E, MFSD12, TRIM44, RPL30, FBXO11,
TBC1D5, BTBD10, RNF43, UQCRQ, TNS3, UBE2H, REV3L, MVP, TANGO6, YWHAB, METTL15, EHBP1, UBR4, GAPDH, COX15, GTF2I, ATRAID, PHPT1, ERN1, COX8A, NOP56, DKK1, SEC61A1, CD44

Down-regulated or lower (500):
FANCA, SANBR, NSMCE2, TLN1, CHD1L, PNPT1, FXYD5, ZFHX3, ARFGEF3, EPS8, SEPTIN6, NFATC2IP, CNOT10, NECTIN2, PIAS1, SRSF7, CDK5RAP2, MISP, EIF2AK1, PRTG, PDE10A, BRCA1, EZH2, FA2H, PITPNC1,
ACTG1, PLS1, PPP2R3C, SAP30BP, NRIP1, SETBP1, GLIS3, RPH3AL, GRAMD1B, P4HA1, SH3D19, CHPT1, GCC2, TENT4B, MMAB, ARHGAP26, MAP1B, SRGAP1, KRT7, TANC2, WDR20, CAMK2N1, NRP1, RSU1, FOXK2,
NDFIP1, SLC1A5, CYP24A1, MAPK14, ANKLE2, QRICH1, DTL, UNK, RALGPS2, SLC3A2, OSGIN2, LPGAT1, PTGES3, AKR1C3, CDC42BPA, VSIG10, ATAD2B, SMURF1, PCED1B, TRIO, RALGAPA2, PDE8A, UBAP1, DESI2, SNAP25,
ALDH2, AUTS2, PRKCE, TRIM37, DNMT3A, UBE2K, RPS6KB1, WWOX, DAPK1, KIF1B, CELF1, TBL1X, PSMD11, FANCI, PSMB7, STIL, HNRNPD, ERBB3, CDC27, TLK2, ELF2, CLIP2, PRPF6, WRN, ADCY8,
KYNU, TNPO1, CAMK2G, GLG1, REPS1, ERCC1, EMP2, VCAN, PDLIM5, BMP6, TMEM156, SMARCC2, TM4SF20, APPBP2, KIAA1549, MYO1E, DHX57, CFAP44, INTS1, ARID2, ANKRD26, PRKD3, PTP4A2, SFXN5, THSD7A,
ALDH1A1, KLF3, STAT6, TTC39C, SOS2, GEN1, CCDC91, DUSP5, PHF21A, ZBTB20, GBE1, RAD21, TOP2A, SIMC1, SFPQ, PRPF40A, TGIF1, MYADM, IRS2, MYH10, LMBR1, RNF24, MCU, SREK1, TIMP2,
SGPP1, TUBD1, RARB, ZSWIM7, TPR, CEP112, POGZ, NFX1, HMGB1, RAD51B, PSIP1, NFIA, TNKS, GATAD2B, SLC7A11, KSR1, RAB28, RBL2, CEP192, ZCCHC7, KIFC3, KTN1, LARGE1, LIMD1, NF1,
TPM4, MYO19, MGLL, VPS13A, FILIP1, COG5, ERC1, CRIM1, LLGL2, GOLGB1, UBE2D2, CREM, SPAG9, LRRFIP2, PCDH9, MPZL1, HERC1, SMAD2, IGSF1, AVL9, DST, CENPF, PAQR5, EEIG1, LTBP3,
ADGRG6, RAPH1, SPTLC2, EPB41L2, METTL16, JUP, MUC5AC, SMARCA1, CMIP, TCP1, MYO5C, AKR1C1, VPS54, DIP2B, H4C3, ACLY, KANK1, HDGF, KDM5A, SLC23A1, SON, AGFG1, S100PBP, DNAJB14, PROC,
SLC38A9, ACTN4, VRK1, RUFY2, SMARCAD1, WIPF1, FLNB, MBOAT2, UBN1, RAB3GAP1, MEGF8, SMAD3, SF3B2, TMPO, MAP3K3, MAP4K3, IGF1R, NPAS2, ARHGEF28, EPS15, POLK, NR5A2, LTBP1, GLI2, FDPS,
RCOR3, GTF2IRD1, NDRG3, HOOK3, SPSB1, DOCK5, ZFR, PACS1, ST3GAL2, NUCKS1, RPRD2, RARRES1, PRKRIP1, NUMB, CRTC3, JADE1, RBPMS, PDE4D, TBC1D8, GPATCH8, BCAS3, SLC20A1, IGFBP4, NPLOC4, UBTF,
MACROD2, ITGB1, DIAPH3, GNE, LRRFIP1, NSD3, TM4SF1, TGFBI, CTDSPL2, EZR, KLHL24, ANKRD30A, PTPRK, RNF13, CD9, KCNT2, MLLT3, TCF25, THEM4, SLC25A2, MAPK8, MCM4, RTTN, RHOA, CPEB3,
VCL, SIN3A, IGF2BP3, PRPF3, MAML3, SMC6, FTO, FN1, AHCYL2, GPRC5A, ZC3H14, PRSS23, KANSL1, CENPP, GPCPD1, NRP2, P4HB, ST6GAL2, AKT3, TTC28, CA12, MYO1B, URI1, KMT2E, TMSB10,
NUBP2, TMOD3, APP, HAUS6, OLA1, MBTD1, NINL, PHYKPL, PI4KA, ICE2, BEND7, AVPI1, IQCJ-SCHIP1, CDC42BPB, ACACA, MTUS1, NCEH1, RPS20, TLN2, UTP18, KMT2A, RPAP2, SCMH1, SLC38A2, SERINC5,
SPTAN1, R3HDM1, PRRC2C, TEAD1, PLEKHA7, SLC22A3, LDLRAD4, FCGBP, CACNA1D, KLF6, ZNF518A, DNM1L, NFIB, AGAP1, RPTOR, N4BP2L2, SPINT2, ERC2, CRK, DSTN, MUC5B, RNF10, FASTKD1, ZNF638, PRELID2,
CASP8AP2, CSGALNACT1, FOXK1, CSNK2A2, BAZ1B, AFG2A, TXNRD1, MYO18A, NEIL3, IQGAP1, SNX9, KRT81, FBXL20, LGR4, RNF19A, PLAUR, RBL1, MKI67, SLK, KCNK1, BAZ2A, KIF13A, ABCC3, CEP128, LRIF1,
GOLGA4, NUP107, PANK2, MROH1, TOP6BL, CDC42EP4, KHDC4, HACD3, RHEB, ANKRD28, PPP1R21, TPM1, PRC1, ELOF1, NRG1, AHNAK2, XRCC4, SLC49A4, MEF2A, SPIDR, UTRN, GNB5, HIP1, FOXP1, GFPT1,
RASA2, REL, LIMCH1, SPICE1, BASP1, MINK1, SRPK1, BIRC6, ASPM, STRN3, LIMS1, MYO10, TAF15, GNB1, BRIP1, PPP1R9A, BRMS1L, LGMN, PARN, G2E3, GIGYF2, LMTK2, UHRF2, SLC25A3, RB1CC1,
THRB, UGCG, HP1BP3, SCRN1, CDC25C, CSNK1A1, PPARG, AKAP9, TASP1, KDM3B, ARRB1, FOXO1, KIAA1958, POLA1, KNTC1, AHI1, KPNB1, ARB2A, TMEM245, CENPE, RAP1GAP2, USO1, SOS1, ACTR3, UBAP2,
ITGA3, WDR62, ANXA1, ADCY9, BAIAP2L1, DEK, TOGARAM1, HJURP, RICTOR, TFG, NEO1, WDR33, UBE2L3, CYP20A1, TACC2, TFPI, ILKAP, ZMYM2, ANKRD40, GNAQ, ABHD3, ERBIN, PHLPP1, PTK2, ARHGDIA
